Gene list: Genes Up-Regulated In Expression In Cerebellum Of 12 Mon Ataxin-2 KO Spinocerebellar Ataxia 2 Mice GSE55177
Species: Mus musculus
Database: Enrichr library HDSigDB Mouse 2021
Study: GSE55177
Set type: gene signatures collected for Huntington's disease research
Resource: https://www.hdinhd.org/

Genes (1200):
Epsti1, Plcb2, Ezr, Runx3, Plekha7, Shbg, H2bc18, Scgn, Kel, Grhl2, Six2, Hydin, Gapdhrt2, Agbl3, Mettl21a, Pou2f2, Itga2b, Tnfrsf11a, Ogn, Treml1, Alox5, Trem2, Fzd10, Cdca7l, Ndst4,
Cd40lg, Atp6v0a1, Neu1, Tbc1d7, Ifna14, Lck, Selenok, Slc25a25, Herpud2, Ninj1, Thg1l, Ttc28, Gdf2, Slc13a2, Tmem52, Fzd3, Anapc15-ps, Samd13, Itsn1, Hes7, Cdc42ep5, Mtg2, Tgfa, Smyd1, Il17b,
Myl3, Mbnl2, Cfap57, Asph, Mat2a, Slc37a1, Gatad2a, Slc39a9, Tead3, Prrg1, Nes, Htr1d, Psors1c2, Bpifb2, Fry, Erich6b, Atp8a1, Klhl25, Olfml1, Lypd4, Lta4h, Capn6, Runx2, Lrig1, Stra8,
Abi3, Sim1, Arid2, Tube1, Adamts9, Cpe, Hoxc13, Cdh23, Epdr1, Lrrn4, Ftsj1, Fbln1, Nckap1l, Cldn3, Clmn, Meikin, Cox18, Slc51b, Slc45a2, Spmap2l, Aanat, Chrm1, Kank1, Il1f10, Ubl4b,
Zdhhc14, Pde11a, Adam1b, Pla2g4e, Zg16, Plekha3, Onecut1, Ccdc134, Elf4, Marchf5, Adam33, Iglon5, Art1, Rcsd1, Hnf4a, Unc5cl, Ldlrad4, B4galnt2, Il36a, Cd96, Gprc5d, Gatad2b, Wnt7a, C1ql1, Ddx19b,
Cd3e, Spred1, Apobr, Hnrnpl, Fkbp6, Cog4, Ptbp1, Lrrk1, Glyctk, Ucp2, Slc37a2, Wdr91, Ctse, Asxl2, Gpx6, Ighg1, Psmd4, Ighm, Kprp, Htr3a, Ankrd10, Ptcra, Crybb3, Kif12, Stk32b,
Tcea2, Prrt1, Gpank1, Spock1, Popdc2, Plac8, Grsf1, Mlana, Tas1r2, Slitrk2, Slc5a2, Dclk2, Lbp, Pax1, Fank1, Timm50, Kif6, Smtnl2, Trpm1, Grin2b, Ccdc180, Blk, Lepr, Ext2, Sprr2d,
Gak, Ercc1, Myct1, Slc17a9, Ly6g6c, Fam24b, Osm, Arf3, Krt73, Prss21, Hoxc9, Clcn5, Eif4g3, Msi1, Slc25a5, Foxp4, Gatb, Olfml2b, Sell, Mmp2, Lrmda, Pnpla5, Lat2, Faap100, Cbx8,
Hspg2, Clec7a, Tpsb2, Smarcal1, Tomm22, Runx1, Pla2g2c, Six5, Ercc6l, Arhgef40, Kansl1l, Txndc2, Cxcr4, Rab44, Crk, Zap70, Ctf1, Wnk2, Fgr, Tyk2, Lrr1, Cd8a, Depp1, Ror1, Cmtm1,
Misp, Wnt1, Crtac1, Fam117b, Cbfa2t2, Krt32, Nnat, Ppox, Heatr5b, Dscaml1, Plet1, Il1rn, Ttll13, Slc6a6, Ntn4, Tsnaxip1, Ccnd3, Hand1, Cuedc1, Prelid1, Stxbp4, Spaca4, Foxk1, Dnaaf19, Ube2m,
Tmem86b, Tnrc6a, Cntrl, Hs3st2, Slc36a3, Arr3, Vsx2, Tnfrsf1b, Slamf9, Figla, Tmem144, Trim62, Sgsh, Plagl1, Slc5a5, Gfra3, Aspm, Cd320, Atg4a-ps, Lonp2, Ahdc1, Spaca3, Tacr3, Nkd2, Nt5e,
Whrn, Zc2hc1b, Fcgbpl1, Pign, Gapvd1, Foxf1, Tmem59, Kif2c, Ppm1j, Laptm5, Tead4, Tgif2, Iftap, Rbpjl, Spata16, Cd300lf, Mogat2, Pla2g6, Tmem171, Gstm2, Mixl1, Papolb, Cdk6, Usp29, Got1l1,
Upk1a, Smc1b, Lcn12, Ikbkb, Limk2, Pdzk1, Mtrr, Ywhab, Cdcp1, Rnf13, Castor2, Adgrl2, Clcnkb, Ext1, Cxcl16, Stc1, Gnao1, Cntd1, Acad12, Zscan10, Glis2, Krt78, Chchd3, Iqce, Htatip2,
Hoxc5, Tspan8, Bcat2, Fkbp4, Spink2, Lasp1, Crot, Oxt, Polh, Fer1l4, Psip1, Osbpl6, Ufsp1, Rho, Lalba, Ulbp1, Prrt4, Mex3a, Hells, Ceacam18, Rgs9, Ptprs, Arid3a, Traf6, Kcnn3,
Prss3l, Elk4, Ndufa11, Psmd11, Sln, Prr27, Lrrc19, Mx2, Ubtd1, Tlr8, Cep57l1, Atp1a3, Ybx2, Abca12, Igdcc3, Sytl3, Bglap2, Tlr5, Brdt, Plaur, Fcgr2b, Idh3a, Slc67a1, Nwd1, Sh3gl3,
Rbm45, Exoc6, Dnajc21, Tbx19, Tas1r3, Rac3, Sgo1, Tnfrsf9, Cpne7, Kbtbd13, E2f5, Ubxn11, Rbp3, Enho, Epb41l1, Inava, Unc93b1, Tspan32, Ywhaz, Gprasp1, Ceacam2, Nacc1, Fndc3a, Thsd7b, Fblim1,
Casp14, Mefv, Slc46a2, Hyal3, Slc14a2, Ahsp, Adam21, Sgcg, Cd7, Rccd1, Ilkap, Htr1b, Akt1, Prxl2c, Asprv1, Fam25a, Mdm4, Zcchc12, Spata9, Clrn3, Scyl3, Atf7, Tatdn1, Mc1r, Celf3,
Crispld2, Slc25a42, Ezhip, Isl2, Ms4a1, Loxl4, Xpnpep2, Cyb5r2, Alpi, Rbm17, Tdrd9, Zxdc, Paip1, Acot12, Fmo2, Apol6, Slc35g3, Ptch2, Slc22a13, Gfi1b, Prox2, Nthl1, Upk3b, Ckap2l, Slc5a10,
Hoxa7, Cpne5, Mecom, Ing1, Vwa3a, Coa4, Ipo5, Ccdc138, Col6a2, Cpxm2, Eftud2, Chmp7, Esrp2, Arhgap39, Terb2, Mepce, Slc34a2, Dio3os, Bin1, Acacb, Krtcap3, Col20a1, Ahnak, Hmg20a, Gab2,
Upk1b, Ttll10, Col5a1, Cox8c, Krtap5-24, Hdgfl1, Igf2bp1, Spata3, Oxtr, Sparc, Yipf7, Ift81, Men1, Tut1, Mfap5, C2, Rnf114, Eif4e2, Parvg, Spink4, Sdc4, Relt, Pla2g2f, Cklf, Nkx3-1,
Lst1, Nup54, Fbp2, Aebp1, Nr5a2, Mbp, Rbx1, Mtor, Bcl2l14, Gpr179, Asb2, Mb, Rflna, Ssr1, Gsdmc4, Clasp2, Atp4b, Cdca3, Trim29, Synpo2l, Clec16a, Muc20, Rxra, Pkp1, Tmem258,
Btrc, Sez6, Fshr, Ihh, Zeb2, Gchfr, Abhd17a, Ddr1, Tlx1, Smim22, Il18rap, Nrxn3, Osbpl3, Gpa33, Msh5, Neo1, Stc2, Cfap206, Spns3, Fgf3, Slc15a2, Ift57, Hspa5, Slpi, Clasp1,
Lama5, Hrct1, Trappc12, Spon2, Sync, Lsm12, Ssc5d, Fmo3, Gulp1, Selp, Sapcd2, Pik3r6, Tpd52, Ep400, Ppl, Gapdhs, Mpo, Hgd, Kif15, Usp14, Rabepk, Nfib, Trpm6, Tgm3, Gpr45,
Ccdc91, Tnfrsf1a, Scnn1a, Elane, Pear1, Tmem210, Krtap3-1, Sp7, Gkn1, Icos, Krt14, Mfap2, Rinl, Siglecl2, Cav2, Nfia, Tmem89, Hs3st3b1, Sufu, Atp1a2, Upk3a, Septin1, Ggn, Edaradd, Ghrhr,
Epcam, Phf7, Flacc1, Arid3b, Edn3, Cenpf, Tmem87a, Ankrd13c, Ccrl2, Foxl2, Gp1ba, Itgb7, Kcnh3, Krt36, Hoxc4, Actrt3, Itgax, Zscan29, Slc22a15, Hrc, Cxcl3, Hoxc6, Rhd, R3hdm4, Il36b,
Zc3h7b, Msgn1, Fam114a1, Jak3, Dnali1, Igbp1, Stk35, Birc7, Tubgcp5, Itgal, Acer2, Nr4a3, Mypop, Zbed3, Hyou1, Gpr83, Crym, Dnajb8, Fkbp11, Atp10b, Capn3, Hcrtr2, Slc22a2, Il27ra, Slc25a29,
Scart1, Ggt6, Npy5r, Dlgap5, Farp1, Rhbdf2, Hnf1b, Ccdc40, Epn2, Lipg, Fbxl7, Ttn, Ms4a15, Fmo4, Rtel1, Dnhd1, Hddc3, Arhgef25, Intu, Trpc4, Cilk1, Cep295nl, Cd82, Dock8, Il31ra,
Cd19, S1pr2, Krt81, Klf14, Slc68a1, Krtap17-1, Stpg1, Hif3a, Star, Ccr2, Cwc22rt1, Ryr3, Tbc1d31, Rps21, Egfr, Rspo3, Sclt1, Lyplal1, Kdelr2, Cort, Esx1, Flnc, Prop1, Sema6d, Tubb4b,
Fgf7, Farsa, Mmp7, Abcb4, Hspbap1, Actl7b, Kcnk7, Neto1, Vgll1, Mrpl15, Glt8d1, Gm5414, Vsig10l, Insl3, Sall4, Nfkbib, Osgep, Srpk3, Thop1, Afm, Atp6v1b2, Nkx2-5, Lars2, Ubxn2b, Add3,
Prmt7, Rhbdl2, Mtus2, Rc3h2, Rbm15b, Pigs, Cldn6, Mmp24, Tnk1, Ptn, Jph2, Gfra2, Ccdc191, Ric8a, Pcdhb1, Hic2, Gcm1, Cldn4, Pomt2, Pdcd1lg2, Col9a1, Vpreb3, Mybph, Sel1l3, Clic1,
Tex47, Auh, Cadm2, Pih1d1, Tex46, Dhx9, Tff1, Rad54l2, Omd, Tnpo3, Cabp5, Glycam1, Cilp2, Stk38, Ints14, Crat, Crebl2, Eef1d, Gpr50, B3gat1, Mep1a, Igsf1, Slc30a10, Meltf, Tmem43,
Cryl1, Il9, Aqp11, Slc52a3, Lama3, Fkrp, Cxcl17, Bsnd, Klk7, Smarcad1, Rtbdn, Htra3, Rptor, Cysrt1, Kcnq5, A4gnt, Fam227b, Adi1, Slc22a16, Sla2, Gpha2, Bcas2, Napsa, Dusp9, Lce3c,
Cybrd1, Nmu, Mei1, Efcc1, Tbx3, Sf1, Arl4d, Zc3h12a, Rgs14, Plekha4, Nkx2-3, Csf3r, Fam110c, Sry, Ctso, Tmpo, Igf2, Kpna7, Ccl1, C2cd3, Tnfrsf4, Ttll5, Pla2g10, Usb1, Iapp,
Xaf1, Mtdh, Zkscan8, Dcx, Armc1, Nphs1, Ribc1, Cd74, Eda, Psmd13, Acsf2, Nkd1, Prune1, Rab11fip1, Bloc1s6, Oxnad1, Fitm1, Sap25, Klf3, Mapk14, Ano1, Ffar2, Camk2a, Cblc, Dnm2,
Cela3b, Slc25a44, Adcy10, Emsy, Muc1, Mark2, Kif7, Hmcn1, Lrrc3, Marchf10, Tomm20l, Exd1, Trabd, Igf2bp3, Foxn4, Sfrp1, Jade2, Klrg2, Nsun4, Tns4, Fahd2a, Sdk2, Hs3st6, Slc30a3, Zan,
Ap4m1, Adora2a, Brat1, Isoc1, Slamf6, Tnfaip2, Rps24, Ccl4, Sf3b4, Aoc1l1, Timp1, Cped1, Clec3b, Marcks, Abcc5, Il20, Zbtb7c, Dhh, Pxdn, Upk2, Piezo2, Atp9a, Syt5, Nos1, Dpt,
Vps13d, Spink8, Il36g, Trpa1, Casr, Capn8, Cep128, Nfkb2, Fxyd7, Gcn1, Pyroxd2, Lce1g, Ccr6, Ankub1, Atoh1, Trpm5, Slc24a4, Epha2, Ttc3, Astl, Efemp2, Cds2, C2cd4c, Cnpy2, Ppp1r13l,
Arf4, Erc1, Ankrd2, Lelp1, Hs3st4, B3galt5, Foxh1, Casq1, Ermap, Oprk1, Aldh16a1, Tcaf2, Cacnb1, Adamtsl2, Sntb1, Kcnq2, Sstr4, Acp7, Stam2, St8sia2, Kcnj9, Krt85, Orc1, Tff3, Atp8b3,
Sde2, Esrrb, Etv3, Phf19, Knl1, Gabre, Amtn, Pex5l, Cd151, Golgb1, F2rl2, Pole3, Tle6, Lrrc15, Psapl1, Klf1, Fabp7, Lbhd2, Kdm7a, Syn2, Ngb, Enpp3, Lrch4, Wfdc3, Muc4,
Oprm1, Rab38, Tcp11x2, Dtl, Stpg3, Trim21, Herc6, Angpt4, Snx20, Mc5r, Slco2b1, Ldhc, Uros, Nsl1, Ngfr, Igfbpl1, Tspo2, Cxcl13, Eno1b, Synj2, Kcnk16, Sprr1a, Eln, Tex9, Glb1l,
Rnf130, Sp110, Zfp3, Ehf, Tdh, Lpcat1, Pax4, Nfatc4, Adat2, Arhgap9, Pantr1, Ldlrap1, Prdx1, Antxr1, Ccdc12, Arfgap2, Wipi1, Utf1, Src, Nacad, Spmip10, Aif1l, Pnpla1, Wfdc12, Gtpbp3,
Fbll1, Slc17a3, Snai3, Prss54, Rgs5, Snx4, Camk4, Ccdc22, Phactr1, Wnt8b, Gart, Slc22a7, Pdxdc1, Prrg4, Pfkfb1, Adamtsl3, Tmem37, Skap1, Kmt2d, Pcsk5, Casp9, Megf6, Rs1, Trhr, Sema3f,
Chrng, Trappc6a, Krtap10-30, Sytl1, Necab2, Nup62, Kcnmb2, Csnk1g1, Uba7, Trh, Syp, Crb1, Pitpnc1, Btnl2, Zbtb4, Pdzk1ip1, Ubash3a, Lrrc18, Pik3cd, Slc25a39, Ccdc14, Myo1e, Podn, Tspan31, Nsd2,
Elavl2, Camsap2, Pwwp2b, Col8a1, Best1, Pag1, Cox4i2, Gpr33, Rad50, Leng9, Cox20, Crb3, Gpihbp1, Tm9sf2, Polr2f, Igsf23, Pcca, Arpc1b, Crx, Inpp4b, Pcdhb3, Hoxc10, Cfd, Gpr26, Fjx1,
Zfx, Bcl2l12, Cfap43, Xist, Grin2d, Sae1, Filip1, Oas3, Krtap12-1, Cby3, Pmf1, Brwd3, Pitx2, Wbp2nl, Lgals2, Krt72, Afdn, Msi2, Eipr1, Cdkl4, Muc13, Tm4sf5, Spats1, Glis1, Odf1,
Greb1l, Eif4ebp1, Gpr183, Aff3, Arhgap28, Prkar2a, Fam32a, Sec14l3, Stx1a, Vav1, Acap1, Hsf2bp, Ctrb1, Prss22, Eepd1, Cct4, Rpain, Popdc1, Abcg8, Lman1l, Adarb2, Snapc3, Eps15l1, Il7r, Des,
Magel2, Galr1, Cnbp, Tmem150b, Ggt5, Dbh, Fn3krp, Fpr-rs7, Mir670hg, Il13ra2, Ces5a, Adra2b, Tbx15, Ldah, Sprr3, Tnfrsf14, Spib, Zbp1, Bmp7, Wdr64, Cma1, Polr2a, Tpx2, Tagln2, Ttc34,
Pam, Cd22, Epgn, Slc4a11, Ces4a, Crybb2, Nedd4, Inhba, Cenpm, Mrap2, Kcnj6, Ccdc33, Fibp, Psmd9, Kctd11, Notch2, F2r, Arrdc1, Kcnn4, Polr2e, Cfap298, Rps3, Prom2, Emp3, Gp1bb
